Organism: Homo sapiens
Source: Harmonizome dataset Tahoe Therapeutics Tahoe 100M Perturbation Atlas
Set type: drug perturbation
Association: gene-drug perturbation associations by differential expression of gene following drug perturbation
Measurement: gene expression by RNA-seq

Increased expression (100):
- AKAP12 (A-kinase anchoring protein 12)
- KCNMA1 (potassium calcium-activated channel subfamily M alpha 1)
- VIM (vimentin)
- SQSTM1 (sequestosome 1)
- HSP90AB1 (heat shock protein 90 alpha family class B member 1)
- HDAC9 (histone deacetylase 9)
- CSTB (cystatin B)
- HSP90B1 (heat shock protein 90 beta family member 1)
- PRRC2C (proline rich coiled-coil 2C)
- PALM2AKAP2 (PALM2 and AKAP2 fusion)
- SPTBN1 (spectrin beta, non-erythrocytic 1)
- HS3ST3A1 (heparan sulfate-glucosamine 3-sulfotransferase 3A1)
- HLA-B (major histocompatibility complex, class I, B)
- EIF1 (eukaryotic translation initiation factor 1)
- ENO1 (enolase 1)
- CALD1 (caldesmon 1)
- SP100 (SP100 nuclear body protein)
- RPS3 (ribosomal protein S3)
- HLA-A (major histocompatibility complex, class I, A)
- ARHGEF10 (Rho guanine nucleotide exchange factor 10)
- SLC39A11 (solute carrier family 39 member 11)
- GBE1 (1,4-alpha-glucan branching enzyme 1)
- GOLGB1 (golgin B1)
- RPL37A (ribosomal protein L37a)
- BHLHE40 (basic helix-loop-helix family member e40)
- RPS12 (ribosomal protein S12)
- CREB5 (cAMP responsive element binding protein 5)
- DDIT4 (DNA damage inducible transcript 4)
- AKAP9 (A-kinase anchoring protein 9)
- ENO2 (enolase 2)
- NFE2L1 (NFE2 like bZIP transcription factor 1)
- FTL (ferritin light chain)
- NAV2 (neuron navigator 2)
- ULK1 (unc-51 like autophagy activating kinase 1)
- SH3KBP1 (SH3 domain containing kinase binding protein 1)
- LRRFIP1 (LRR binding FLII interacting protein 1)
- OGA (O-GlcNAcase)
- IFI6 (interferon alpha inducible protein 6)
- RSAD2 (radical S-adenosyl methionine domain containing 2)
- SPARC (secreted protein acidic and cysteine rich)
- ARPC2 (actin related protein 2/3 complex subunit 2)
- DST (dystonin)
- ZNF638 (zinc finger protein 638)
- ZMIZ1 (zinc finger MIZ-type containing 1)
- ABL2 (ABL proto-oncogene 2, non-receptor tyrosine kinase)
- RPS27 (ribosomal protein S27)
- PTMA (prothymosin alpha)
- MYOF (myoferlin)
- CALR (calreticulin)
- CEP350 (centrosomal protein 350)
- PLAUR (plasminogen activator, urokinase receptor)
- IFIT3 (interferon induced protein with tetratricopeptide repeats 3)
- MT2A (metallothionein 2A)
- RHOBTB3 (Rho related BTB domain containing 3)
- B2M (beta-2-microglobulin)
- GTF2IRD1 (GTF2I repeat domain containing 1)
- L1CAM (L1 cell adhesion molecule)
- PRELID2 (PRELI domain containing 2)
- HIVEP2 (HIVEP zinc finger 2)
- TPM4 (tropomyosin 4)
- PTPRF (protein tyrosine phosphatase receptor type F)
- MYL12A (myosin light chain 12A)
- NCOR2 (nuclear receptor corepressor 2)
- MACF1 (microtubule actin crosslinking factor 1)
- PER1 (period circadian regulator 1)
- AHNAK2 (AHNAK nucleoprotein 2)
- BACE2 (beta-secretase 2)
- TBCA (tubulin folding cofactor A)
- SPIRE1 (spire type actin nucleation factor 1)
- IFI16 (interferon gamma inducible protein 16)
- FBXL7 (F-box and leucine rich repeat protein 7)
- ARL6IP1 (ARL6 interacting reticulophagy regulator 1)
- DSCAM (DS cell adhesion molecule)
- SEC22A (SEC22 homolog A, vesicle trafficking protein)
- DYNC1H1 (dynein cytoplasmic 1 heavy chain 1)
- DTNA (dystrobrevin alpha)
- ETS1 (ETS proto-oncogene 1, transcription factor)
- HGS (hepatocyte growth factor-regulated tyrosine kinase substrate)
- NAP1L1 (nucleosome assembly protein 1 like 1)
- ZNF292 (zinc finger protein 292)
- ANKRD12 (ankyrin repeat domain 12)
- PARP14 (poly(ADP-ribose) polymerase family member 14)
- RASSF8 (Ras association domain family member 8)
- ATF4 (activating transcription factor 4)
- PEA15 (proliferation and apoptosis adaptor protein 15)
- FBXO11 (F-box protein 11)
- SLC38A2 (solute carrier family 38 member 2)
- IFITM3 (interferon induced transmembrane protein 3)
- RPL37 (ribosomal protein L37)
- KIF5B (kinesin family member 5B)
- HUWE1 (HECT, UBA and WWE domain containing E3 ubiquitin protein ligase 1)
- RPS2 (ribosomal protein S2)
- CAMSAP2 (calmodulin regulated spectrin associated protein family member 2)
- ZFP36L1 (ZFP36 like 1 zinc finger CCCH-type)
- ANKRD11 (ankyrin repeat domain 11)
- ATP1B3 (ATPase Na+/K+ transporting subunit beta 3)
- GOLGA4 (golgin A4)
- GADD45A (growth arrest and DNA damage inducible alpha)
- S100A11 (S100 calcium binding protein A11)
- ISG15 (ISG15 ubiquitin like modifier)

Decreased expression (100):
- GAPDH (glyceraldehyde-3-phosphate dehydrogenase)
- IGFBP3 (insulin like growth factor binding protein 3)
- FBN1 (fibrillin 1)
- SERPINE1 (serpin family E member 1)
- COL5A2 (collagen type V alpha 2 chain)
- ADAMTS6 (ADAM metallopeptidase with thrombospondin type 1 motif 6)
- FNDC3B (fibronectin type III domain containing 3B)
- NAV1 (neuron navigator 1)
- KCNQ5 (potassium voltage-gated channel subfamily Q member 5)
- COL1A2 (collagen type I alpha 2 chain)
- COL5A1 (collagen type V alpha 1 chain)
- LOX (lysyl oxidase)
- LOXL2 (lysyl oxidase like 2)
- AKT3 (AKT serine/threonine kinase 3)
- AHNAK (AHNAK nucleoprotein)
- POTEF (POTE ankyrin domain family member F)
- COL8A1 (collagen type VIII alpha 1 chain)
- SEMA5A (semaphorin 5A)
- GLIS3 (GLIS family zinc finger 3)
- CD44 (CD44 molecule (IN blood group))
- ABCA1 (ATP binding cassette subfamily A member 1)
- CACNA2D3 (calcium voltage-gated channel auxiliary subunit alpha2delta 3)
- UAP1 (UDP-N-acetylglucosamine pyrophosphorylase 1)
- MYADM (myeloid associated differentiation marker)
- COL3A1 (collagen type III alpha 1 chain)
- SP3 (Sp3 transcription factor)
- NHS (NHS actin remodeling regulator)
- PDIA3 (protein disulfide isomerase family A member 3)
- HIVEP3 (HIVEP zinc finger 3)
- P4HB (prolyl 4-hydroxylase subunit beta)
- S100A10 (S100 calcium binding protein A10)
- UBC (ubiquitin C)
- RUNX1 (RUNX family transcription factor 1)
- TAGLN2 (transgelin 2)
- TFPI (tissue factor pathway inhibitor)
- PLOD2 (procollagen-lysine,2-oxoglutarate 5-dioxygenase 2)
- GNB4 (G protein subunit beta 4)
- SOD2 (superoxide dismutase 2)
- PTPN14 (protein tyrosine phosphatase non-receptor type 14)
- FLNB (filamin B)
- EIF4G2 (eukaryotic translation initiation factor 4 gamma 2)
- PODXL (podocalyxin like)
- P4HA1 (prolyl 4-hydroxylase subunit alpha 1)
- NDRG1 (N-myc downstream regulated 1)
- HSPB1 (heat shock protein family B (small) member 1)
- SLC5A3 (solute carrier family 5 member 3)
- FN1 (fibronectin 1)
- TANC2 (tetratricopeptide repeat, ankyrin repeat and coiled-coil containing 2)
- THBS2 (thrombospondin 2)
- TRAM2 (translocation associated membrane protein 2)
- TAPBP (TAP binding protein)
- RAB1A (RAB1A, member RAS oncogene family)
- FTH1 (ferritin heavy chain 1)
- PTK2 (protein tyrosine kinase 2)
- PHLDA1 (pleckstrin homology like domain family A member 1)
- EXT1 (exostosin glycosyltransferase 1)
- JAZF1 (JAZF zinc finger 1)
- ABI3BP (ABI family member 3 binding protein)
- DPYSL2 (dihydropyrimidinase like 2)
- SMYD3 (SET and MYND domain containing 3)
- MT1X (metallothionein 1X)
- CDH13 (cadherin 13)
- SCD (stearoyl-CoA desaturase)
- ATP13A3 (ATPase 13A3)
- COPB1 (coat protein complex I subunit beta 1)
- IFIT2 (interferon induced protein with tetratricopeptide repeats 2)
- MAP4K4 (mitogen-activated protein kinase kinase kinase kinase 4)
- DCLK2 (doublecortin like kinase 2)
- MTCL1 (microtubule crosslinking factor 1)
- PDE1C (phosphodiesterase 1C)
- ITGA3 (integrin subunit alpha 3)
- LAMB1 (laminin subunit beta 1)
- ZNF148 (zinc finger protein 148)
- SBF2 (SET binding factor 2)
- PSD3 (pleckstrin and Sec7 domain containing 3)
- KIRREL1 (kirre like nephrin family adhesion molecule 1)
- ZC3HAV1 (zinc finger CCCH-type containing, antiviral 1)
- SEC31A (SEC31 homolog A, COPII component)
- TUBA1B (tubulin alpha 1b)
- EHBP1 (EH domain binding protein 1)
- DPYSL3 (dihydropyrimidinase like 3)
- ABCC4 (ATP binding cassette subfamily C member 4 (PEL blood group))
- FAM114A1 (family with sequence similarity 114 member A1)
- CLIC4 (CLIC family member 4)
- UHMK1 (U2AF homology motif kinase 1)
- TUBB4B (tubulin beta 4B class IVb)
- ERRFI1 (ERBB receptor feedback inhibitor 1)
- DKK3 (dickkopf Wnt signaling pathway inhibitor 3)
- EFNA5 (ephrin A5)
- TEAD1 (TEA domain transcription factor 1)
- PIK3CA (phosphatidylinositol-4,5-bisphosphate 3-kinase catalytic subunit alpha)
- COPA (coat protein complex I subunit alpha)
- AFAP1 (actin filament associated protein 1)
- ASAP1 (ArfGAP with SH3 domain, ankyrin repeat and PH domain 1)
- ELL2 (elongation factor for RNA polymerase II 2)
- DNAAF9 (dynein axonemal assembly factor 9)
- FLT1 (fms related receptor tyrosine kinase 1)
- DIP2C (DIP2 acetate--CoA ligase C (putative))
- DKK1 (dickkopf Wnt signaling pathway inhibitor 1)
- CD99 (CD99 molecule (Xg blood group))

Set: SBI-0640756_A-172
SBI-0640756 perturbation in A-172 cell line (Tahoe Therapeutics)
